Organism: Homo sapiens
Source: Enrichr library L1000 Kinase and GPCR Perturbations
Set type: genes differentially expressed after knockdown, knockout, mutation or overexpression of the named gene
Resource: https://clue.io/

Up-regulated or higher (300):
CHRNA4 SERINC1 MAU2 PRPH2 PCYT1B KCND1 MKRN3 IER3IP1 THTPA HRH4 OR6A2 BTNL3 CCL1 B3GALT1 CIAO3 EXOSC5 CABP5 HECW1 ELP3 PTPRJ CCDC82 OR11A1 PTPRT USE1 CASP10
GRIN2B STRN HCN4 FGF18 EGR4 HOXD11 BTRC SLC2A4 KCNA1 KCNK15 ZNF576 KCNJ4 RBM26 KHDC4 SLC66A3 RAVER2 HOXD3 RPL7 MTOR SMAD5-AS1 DKFZP434C153 SNPH NSUN7 ANGEL1 SLC28A2
RNF17 GPR12 IL10 KCNA4 S1PR2 EXOC7 CGGBP1 PAPOLA MYLK MAPKAPK5-AS1 POLR1C LOC100127886 FAXDC2 KCNJ5 C22orf46P LOC100131825 ZNF446 GPATCH2L CPNE6 NR1I2 TMEM222 DHX34 CAMTA1 SLC8A1 CALCR
EDN2 ARAF PLOD3 KRTAP1-3 KLHL25 CELSR3 RAP1GAP RPP14 TAS2R4 ANKLE2 ZNF7 MOK TIMM44 CDH8 FSTL4 RPS27 YY2 FASLG FRYL RPS6KA6 SSTR3 OR7C2 SH3BP5 CACNG3 PIK3C3
KCNV1 PPIA FBXW10B KAT8 TIAM1 LOC100131532 KCNMB2 SEMA4F RAB3A DYRK1A ZCWPW1 PIN4 CLOCK PPIEL LOC100506571 BORCS8 CCDC30 SLC38A10 KDM4D INTS3 ALMS1 ZBTB33 STIMATE OCLM KCNJ10
MKS1 FOXO3 SCAI PDZD7 TNR OR10H2 GCK LAS1L LRRC23 DOCK5 OR7A17 MTHFD2 ONECUT2 RAB6B SPP1 FBXO4 ARHGAP1 CTLA4 OPN1SW ZNF205-AS1 PDE1B PMCH LOC100130331 ZNF335 GAD2
KPNA6 CFAP74 ZNF287 DIAPH3 PHF24 HOXD9 ZNF821 LOC100131510 ARNT DTNB KDM6B ATG10 PRKCE LONRF3 MAST1 RUNX2 CBFA2T2 SETDB1 HPCAL4 RNASEL DSTYK PLSCR2 SCN10A SDHAP1 KLF13
TNK1 TBX2 GP5 NEURL1 APOL2 PPBPP2 SIL1 PRO2012 FLJ20712 RPAIN CD101 TNIP3 TSR1 ASH1L CNOT4 ADCYAP1R1 LATS1 LINC00652 ZSWIM1 NYX INE1 SLC25A28 STK3 KRT84 PARK7
OR2J2 KCNB2 DUS1L BMP3 RPL19 SP4 NCSTN POU6F1 FXYD7 RECQL5 ZNF471 PPP1R10 MAGEB4 MOGAT2 MTF1 NTNG1 GCM1 MAPKBP1 NPTXR PRKAA2 VAC14 RRN3P1 GNAT1 CXCR5 ETV6
PTCD3 STK10 ZSCAN32 PKNOX1 SCAND2P CADPS RAB7A CDK13 NCLN EZH1 DCHS2 POLR3D GNAO1 TIAM2 SOX3 RPL13 PCDH11Y LIG3 CAMK2A PRPF3 RDH8 RAE1 USP29 LGI2 PRUNE1
CBX8 MKLN1 WRNIP1 TMPRSS5 VPS39 BCKDHB IL22 FASTKD4 TBR1 TRMT44 AVIL OR1F1 OR7A10 MGAT5 PEX10 PARP3 IL23A RUSF1 EEF1A1 DAB1 SUGP1 MC5R KIR3DL3 OSBPL7 RORB
LRFN3 NCKIPSD RNF25 TYMP SEC22B TMEM59L SENP3 NRG2 MGC2889 ZNF286A RPL41 HUWE1 IPO13 IDUA ZNF221 MOCS3 ZNF550 GP6 GNG13 COL11A2 THRA VAV2 GNAI1 ATP6V0A1 AP4E1

Down-regulated or lower (300):
KLK15, PRORP, AMELY, GTPBP10, ADK, TIMELESS, POLR2I, AKAP11, GNL3LP1, CYP2A7P1, POU4F3, H2AX, RANBP1, LINC03124, NTN1, DHRS12, CMA1, FOXL1, PRM1, TARS1, NECTIN1, VSX1, RBMXL2, RER1, TFDP3,
NET1, PPP1R2C, ALAS1, ZW10, ARR3, SCN5A, LAP3, UTP18, RBMS2, SSX7, MTNR1B, AP4M1, POLD1, LRCH4, SCARB1, SLC38A1, DUSP13B, ZNF155, DLD, SLC5A5, CDK1, PRKAR2B, PHLDB1, ZSCAN12, TGM2,
SNTB2, RPL3L, DND1, PTTG3P, LOC100130741, NR2F6, TLX2, PYCR1, PDX1, RBM12B-AS1, KLF12, TXNDC9, MOS, UBE2D1, SUMO4, DOT1L, EZH2, CCL27, GAPDH, LMTK2, MYT1, KCNQ4, ARHGAP6, MTMR8, CD58,
NTN3, HTR1D, SGCA, RRP8, NUP214, CLN5, OGFOD2, CLN6, OR12D2, SMARCC2, PISD, BMP4, THOC5, CD300C, CCR10, SPRYD7, CREB5, PHF3, NFKBIL1, UCP3, RPL7A, ARHGAP10, PTTG1, LMX1B, CPVL,
MYO15A, APC, ITSN2, H4C7, PCNA, MYCNOS, THAP11, GEMIN7, PIWIL2, TMEM238L, HTT, DPP6, RBM34, LHCGR, PCDHGA11, OPRM1, IFT25, SAMD4A, RBPJL, LINC00472, SAP130, NCOR2, GNAS, H4C6, INPP1,
MMP27, ANTXR1, PSMA5, GALR2, GALR1, NIN, CSNK1G1, FRMD4B, ANXA2P3, LGALS8, PHF2, PACC1, CACNG5, STAG3L4, KRT8, H2BC12, MAPK4, TRADD, CCAR2, UBE3C, NUP85, TAS2R7, ADSL, CDK7, ABL1,
CCNH, RNF7, MTNR1A, SCP2, SLC61A1, MYO10, TMCO1, HPX, DUSP6, TREH, KIF2C, RAD51B, NKX2-8, LRRC20, NFKB2, PCDHA3, GLRA2, TRIM9, DUSP26, C22orf31, MYH13, PAF1, ASB1, EPO, MMP16,
TRAP1, AXL, KRT8P12, CHPF, PSPN, CHRNA2, POP4, OR3A2, ERC2-IT1, SFTPC, PDE11A, GABRG3, AVP, ANAPC13, OR2F1, DTX2, SHC3, ST20, LOC100294145, SLC2A4RG, PLEKHH3, TTLL5, BLTP3B, LRRC42, SLC35A1,
IL27RA, SLC25A17, BFSP2, ITGB1, COQ8B, ST8SIA2, CTNNAL1, LIMK1, CYLC1, TACSTD2, NPAS1, GALK2, MRPS16, CACNA1S, RACGAP1, NPY2R, CDC45, MON2, CDK4, PPP2R5A, LY6G6E, PPP2CB, MSH6, CENPO, NR6A1,
PSMD9, CD44, NOL10, TEX13B, EBP, ZNF771, CDC20, IFNA6, PGK2, SLC12A4, JPT2, GLRX3, AURKA, FAM90A1, TMEM109, CT55, ICAM1, GPR45, SYN3, HTR5A, HFE, TEX28, CCNB2, GRIA4, PTPRCAP,
OR52A1, PNMA2, TOP2A, PARP1, KIF11, ZNF613, CEACAM4, CAPN10, MUSK, FLJ13224, KRT83, SLC66A1, TRPC7, TMC7, BUD31, MTHFR, TRIM48, ZNF467, PIGC, AZGP1P1, NSDHL, NTM, LYZL6, LINC01587, HTR1A,
ADI1, CRYBG2, DERA, TOPBP1, CABP2, ZDHHC17, ABHD5, PCDHB12, H2BC11, SLC18A1, CNOT2, RPS3A, ADAM20, OPA1, RBMS3, ZNF37BP, PVT1, GSTT4, ICMT, VPS26A, GPR32, PGAP6, FABP5, LPAL2, PRDM16

Gene set: ABL1 knockdown 96h HT29
